Gene list: Alteration Microrna-25 Balance Impairment GSE83144 1
Species: Mus musculus
Database: Enrichr library RNAseq Automatic GEO Signatures Mouse
Study: GSE83144
Set type: genes differentially expressed between conditions of a GEO RNA-seq study

Up-regulated or higher (250):
Cox5b, Dmac2, Usp2, Sirt4, Tk1, Nlrp6, Rtkn, Cys1, Nrbp2, Tcea3, Nr4a2, Psd, Rnasek, Ak2, Mrpl2, Slc13a2, Rp9, Bmp4, Ddit3, Txn2, GM20388, Acy1, Ube2m, Baiap2l2, Pcsk4,
Pnrc1, Rgl3, Gamt, Hmg20b, Rps19bp1, Rras, Mbd6, Kcnc3, Fahd2a, Atxn7l2, Eif5b, Ctdnep1, Ptms, D8Ertd738e, Pdgfa, Krtcap2, Znhit1, Adgrl1, Tsc22d3, Mrpl24, Mettl1, Ndufa10, Hectd2, Agpat1, Fam193b,
Rpl10, Gdf15, Arhgap27, Cyp2j9, H3c14, Dynlt1b, Pim3, Gstm1, Als2cl, Hook2, Dusp1, Btg2, Uqcrq, Grip2, Clpp, Rbm25, Prpf40b, Hexd, Tle2, Mrpl57, Pfn3, Spsb2, Bbln, Anapc15, Gm20605,
Pnpla1, Hoxa5, Ap2s1, Fbxo36, Ppp4r1l-ps, Ier2, Rgs11, Per1, Mcrip2, Myl12b, Kifc2, Vegfb, Rtf1, Mrpl45, Rfng, Rundc3a, Gtf2h5, Tomm6, Mtres1, Ugt1a8, 2310061I04Rik, GM20699, Rarres2, Exosc5, Dtx3,
Ier3, Adam11, Smim12, Capns1, Spa17, Slc51a, Gm13868, Gm13689, Bax, Slc25a25, H4c9, Tob1, Cep85, Rpgrip1, Cnbd2, Fos, Mrpl38, Nfib, Epha5, Chkb, Mapre3, Ndufb7, Ppm1k, Mtrnr2l7, Aup1,
Endog, Zfp36, Pfn1, Blvrb, Cbx4, Mlxipl, Egr1, Tsr3, Ebp, Ntan1, Fmnl1, Pdk2, Polr1g, Phyhipl, Ppp1r15a, Gm3650, Zfp692, Card19, Ccdc124, Ccnd3, Gchfr, Hoxb4, Sema4g, Dxo, Lenep,
Fbxl6, Syne4, AC149090.1, Acp5, Tctn1, Tmem256, Mrps21, Zfp579, Polr2j, Ppdpf, Tagap1, Tob2, Bik, Map2k2, Col27a1, Jun, Oxld1, Rcan1, Dnph1, Lgals1, Abhd11, Tle5, Odad1, Izumo4, RP23-313J14.7,
Lmbr1l, Scrn2, Dad1, Ppox, Fdxr, Bend5, Irf3, Ankzf1, Mrpl54, Dynll1, Phldb3, Gps2, Mrpl23, Atxn2l, STRA13, Gm2244, Trim11, Aprt, Neil1, Mettl17, G6pc3, Ccn1, Cox19, Rpl28-ps1, Acbd4,
Insyn2a, Proc, Hoxb2, Chchd10, Ccdc34, Hbegf, Mrps7, Gapdh, Chd9, Jund, Junb, Nxf1, Tmt1b, Gstp1, Pan2, Gm15276, Cisd3, Plk3, H2ac19, Rab4a, Banf1, Rpain, Zcrb1, Ybx2, Sertad1,
Ovca2, Tnrc6a, Sirt7, Morn2, Ndufs7, Fkbp2, Etfb, Myl6b, Muc6, Entpd8, Taf15, Lgals4, Rab4b, Dynlrb1, Gm6158, Marchf9, Ier5l, Arhgef39, Gadd45g, Zfp707, Pcgf2, Cblc, Nr4a1, Pdzk1ip1, Cdk2ap2

Down-regulated or lower (249):
Umad1, Ranbp2, Rps6ka3, Ubr1, Tbc1d14, Eeig2, Zfp664, Atf6, Itprid2, Ddx3x, Pgam1-ps2, Gatm, Mbnl2, Tnn, Reps2, Aff1, Kat6a, Arap2, Smad4, Vps33a, Ccdc85c, Slc16a12, Tnpo1, Pcdh7, Serinc3,
Lrba, Kctd12, Gspt1, Atl3, Ap1ar, Clic5, Crim1, Tnfaip2, Ntn4, Dcaf7, Ankrd28, Pdzd8, Far1, Pik3c2a, Kif16b, Egf, A1cf, Serpinb9, Vwa5a, Fbxw11, Ltn1, Dnajc13, Tars1, Slc40a1, Ubr3,
Pdpk1, Specc1, Arfgef2, Dcn, Angpt1, Sec23a, Dpp8, Cldn8, Hook1, Alg10, Zyg11b, Tmem131, Rnf4, Atp13a3, Dyrk2, Mgat5, Capza2, Tmem254, Exoc6, Shroom4, Zc3h12c, Wdr7, Cltc, Atp2c1, Tasor2,
Dag1, Tspyl1, Atp7a, Eif4ebp2, Pja2, Vps35, Ugt2b34, Otud6b, Prss23, Atp11b, Avl9, Thap12, Pde1a, Cdadc1, Ptpn11, Hspa13, Fbxo9, Dock1, Edem3, Mtcl2, Setx, Akap11, Lrch4, Sort1, Ireb2,
Slc16a14, Zhx1, Crkl, Dennd6a, Septin11, Spag9, Mtr, Kat2b, Siae, Syde2, Plpp3, Gm4202, Skil, Vps4b, Eif4g2, Zfp871, Ccny, Casr, Tmem64, Ipo7, Nadk2, Pggt1b, Eif2ak3, Fam13b, Zfp516,
Ppfibp1, Ptprg, Adam9, Fam91a1, Thbs1, Snap23, Abca1, Kbtbd7, Zfyve16, Mtrex, Csrp1, Enpep, Slc7a12, Acsl4, Fndc3a, Gm7887, Nup153, Atp11c, Tmem52b, Nbeal1, Fmr1, Ndufs1, Ptpn4, Arih1, Bltp1,
Narf, Dmxl1, Aff4, Isoc1, Itch, Klhl24, B230219D22Rik, Npl, Gm20458, Folh1, Itpripl2, Pygb, Acss1, Rragd, Fam120c, Etnk1, Ppp4r1, Taco1, Lmbrd2, Adam10, Nedd9, Anxa5, Dennd4c, Rc3h1, Mmut,
Ptch1, Lrrc8b, Ap1g1, Adcy9, Ndst1, Lnpep, Xiap, Map3k2, Fbxo38, Ern1, Ppip5k2, Bmpr2, Sp3, Washc4, Vps13b, Itga1, Wdr72, Nr2c2, Cnot1, Dynlt1-ps1, Gfpt1, Pla2g5, Fhod3, Smad2, Hif1a,
Erap1, Hipk3, Ehd4, Pdlim5, Gabpa, Map4k3, Mtmr6, Ddc, Mtmr9, Pik3r1, Tjp1, Spart, Atl2, Usp25, Cmtm4, Mob1a, Gpam, Tspan1, Add3, Crbn, Tmod3, Kif3b, Trim35, Herpud2, Itm2c,
Mia2, Btbd7, Vcl, Serinc5, Ibtk, Dpy19l4, Itgb8, Skic3, Ppp1cb, Nepn, Sesn3, Ptprb, Ermp1, Rbl2, Ascc3, Gm8203, Tm9sf3, Snx13, Pdpr, Kif13b, Camsap2, Larp4, Slc71a2, Epb41l3
